# betonicine-6063

Organism: Homo sapiens
Source: Harmonizome dataset CMAP Signatures of Differentially Expressed Genes for Small Molecules
Set type: small molecule perturbation
Association: gene-small molecule associations by differential expression of gene following small molecule perturbation
Measurement: gene expression by microarray

Increased expression (96):
ERC2-IT1, HDAC7, TPMT, FLI1, RELN, PTGER3, BIN1, HNMT, GABARAPL1, PTPRO, SRD5A3, SKAP1, SERPINB3, AFDN, PPP1R37, CCR1, AQP7, CHI3L2, ST8SIA3, CR1, TNFRSF11B, TAL1, GP5, GPATCH4, CSHL1,
OBSL1, KHDRBS2, KRT83, MUC6, PCLO, KCNH6, BICDL1, APOA1, FGF6, HR, CPED1, TCF3, RGS14, CACNB1, PBOV1, HAPLN1, ITIH2, ADCY9, ICA1, SH2D3A, NAG18, IAPP, MYOZ1, LIME1, CACNA1I,
COMP, MS4A6A, HNF4A, PRB3, DUSP9, HOXB3, CHRNA10, MICAL1, ITGB7, RTN2, FYB1, BGN, MAF, RAPGEF2, ELL2, PDE6B, IL16, PROX1, SSX1, DCC, HTR7P1, ATN1, SPATA6, KIF1C, LCP2,
PPFIBP2, ADAM28, MAOA, CYP2C9, CST4, GABRR2, SP100, FAM106A, CHRNG, CASP10, MAPK8IP3, CCDC198, RGS9, RFPL3, RBMXL2, NECTIN1, HSPB6, IGHA1, GAS7, HHAT, CDHR2

Decreased expression (98):
ABHD17B, ACTL8, ADM, ADTRP, AGPAT3, ASPHD1, B3GNT4, BBS7, C10orf88, C1QTNF3, CCDC6, CNR2, CRY2, CRYGC, CTSF, CUZD1, CWF19L1, DBR1, DEAF1, DNAL4, DNMT3A, DSE, EFNA3, ETAA1, FBXL4,
FBXW7, FKBP10, FMO4, FRK, FRS2, GBP2, GID4, GPR21, GPRASP1, H2AC18, H4C4, HAUS6, HDAC11, HOXB2, IFT70A, INPP5J, KCNK12, KIF16B, LMNB1, LRRC61, MALL, MBTD1, MBTPS2, MYL5, NAA38,
NPM3, NT5DC3, PLA2G10, PPP1R9A, PRKAB2, R3HCC1L, RAC3, RALGPS2, RASSF2, RFTN1, RHOBTB2, RRAGB, SEC22A, SH2D4A, SIPA1, SKA1, SOAT1, SPAG4, SPRY2, ST3GAL5, SUV39H2, TBX19, TESC, THBS3, TMA16,
TMEM120B, TPTE, TRIM25, TRPV1, TTBK2, TUBGCP5, USP18, USP5, VEZT, VPS50, WDR33, YIF1B, YY2, ZBTB44, ZDHHC14, ZNF143, ZNF273, ZNF324, ZNF34, ZNF350, ZNF510, ZNF532, ZNF573
